Organism: Homo sapiens
Source: BioGRID ORCS
Library: Human CRISPR Library v.1.1 (CRISPRn, knockout, Cas9)
Format: Pool, negative selection
Genes scored: 17995
Analysis: BAGEL
Hit criterion: Score.1 (Bayes Factor) > 0.0
Study: Behan FM (2019), PMID 30971826

Hits (1398):
H2BC7 TMA7 FAM86B1 NPIPA5 SNRPE USP17L5 H2BC3 PSMB6 SRSF2 PRELID1 RASA4 RPL7 MVD CDK6 POLD1 RPS15 CDC20 ALG1L1P CKAP5 YARS1 ERCC3 HNRNPL GPN2 RPL19 MARS1
RBBP4 RPA1 CDC27 SRSF3 RPL31 RRM1 SMU1 SNRPD3 RPL36A UBE2I ABCE1 NUBP1 SNRPG RPL27A BIRC5 LONP1 RPS12 AARS1 SNU13 RPL37A NOP16 RAN ALG1 RPL5 KIF23
TBC1D3F RPS28 RPS23 RPL30 RPL26 RPL23A RPL15 RGPD6 POLR2L GPX4 BCL2L2-PABPN1 ATP2A2 PSMC3 HSPA8 EIF1AX CIAO2B CIAO3 DTL SPOUT1 RPS19 EIF3D LSM5 SART3 LSM4 NARS1
HJURP CTDP1 IGBP1 EIF3B POLR2F METAP1 NOP58 KANSL2 PRPF38A SRSF7 RBMX PHB1 RRN3 EIF4E RPS15A NIFK RPL13 NAA50 POLR2A AURKB MFAP1 PSMB3 PSMA3 PSMB5 DHDDS
SF3B5 TOP3A CPSF3 ANAPC1 RPS3 ZBTB35 RPF2 RAD51 INTS11 PLK4 PAK1IP1 PRPF8 DCLRE1B CDC7 RPS11 LYRM4 GATA3 MCM7 RPS20 SNRPF RANGAP1 RPLP1 CTR9 UTP15 RPL36
CDC16 RPL18A ARFRP1 RPL10A PLK1 RRS1 RPL24 RPS4X XRCC6 SRBD1 RPS27A EXOSC2 PGAM4 ACTR10 MCM2 ARID2 MAD2L1 ISCU CDK1 VCP RPL7L1 DTYMK GINS2 SNRNP25 RPS14
PAFAH1B1 POLR2B CSE1L LDB1 ENY2 COPB1 RPL21 ORC6 MYBBP1A RBM39 ATP6V0C OSGEP UBL5 MED22 RPL23 HSPA9 PRELID3B DNAJC9 RPL27 IPO11 THOC2 LRP8 TICRR FDX2 RPL17
ABCB7 CHMP4B PCBP1 TERF1 RPA3 EIF3F PPAN RPS8 RPL32 MED6 RUVBL2 DAD1 EEF2 SF3B6 WDR77 CINP RPS21 RPLP2 DDX54 RCC1 RPL13A RPSA NCBP2 KAT8 RAD17
CCNK KRTAP9-4 RPS5 NXF2 TOP2A TANGO6 RBX1 ELOB RPL6 CSNK1A1 GSPT1 NDE1 H2AC14 GINS4 HEATR1 CENPK POLR3B PSMD13 RFC5 EIF5A AFG2B DDX56 POP1 PHB2 OGT
CPSF4 NCBP1 SNRPA1 POLR2C LAS1L PMPCB EIF6 RABGGTB UPF2 RHOQ SF3B3 XAB2 CENPW SRSF1 H2BC15 NUTF2 GGPS1 PCNA KIN TIMM9 SF1 CDC23 DDX47 DKC1 PSMA2
POLR1F MAK16 TRAPPC8 HNRNPH1 RPP38 ANAPC10 SNRPD1 HAUS1 TTC27 SEC13 EIF2B2 LSM2 RPL3 PPWD1 KARS1 HSCB EXOSC7 CENPM CHMP7 AQR TUBGCP4 POLR2D CHEK1 YJU2 CDK11A
LARS1 NEDD1 ATP6V1A DARS1 CCT6A MED11 MDN1 SARS1 NUS1 VARS1 KIF11 GTPBP4 SEC61G PLRG1 TUBG1 GTF2E2 GINS1 DHX37 RBM25 ESPL1 NEDD8 VRK1 MCM5 RPS7 INTS9
PRIM1 CCND1 PSMA6 EXOSC6 PSMD11 LCE1E UPF1 WDR33 UBE2D3 PRPF38B DONSON HMGCS1 PSMA7 CENPC MDM4 TSR2 NUP93 TUBGCP2 DYNLRB1 COPS6 PSMC1 PCID2 ATP6V0D1 IMP3 SNAPC3
BRIX1 ELOC TARS1 ALG2 LCE1A MED4 TCP1 RIOK2 NDC1 RABL2A FBXO5 DBR1 EIF2B3 RPS16 WDHD1 ATP6V1B2 COPB2 DUT PWP2 TDP2 CPSF2 PABPN1 SEH1L TARDBP BCLAF1
EPRS1 WARS1 GTF2A2 PSMA5 GTF2B RPS13 DDX20 BRF1 NOL9 TUBA1C TNPO3 LCE2C UBAP2L SS18L2 POLR3K EIF3A ZNF705D POLR2K LSM3 SMC1A CDC73 DHX9 MAT2A MED20 CDC123
UXT IPO13 TIMM22 SMARCE1 POLR1C ATR RPL11 NIP7 VCY LIMS4 PES1 SSU72 PPIL2 PSMC6 RPA2 SUPT6H SFPQ BCAS2 MT1E RBBP5 TFIP11 RPL8 RAMAC POP5 CSTF3
ELL QARS1 SPCS3 DNAJA3 ERH CDC45 TRIM49D1 FECH USP39 PSMD4 INTS4 INCENP LTV1 SDHC RPAP1 SLU7 KRTAP4-11 GABPB1 STX18 RPS6 AAMP SUPT5H PSMC2 EIF2B4 PIAS4
HNRNPC KIF18A NSA2 TTC1 CCNL1 RPL18 WDR43 PPP2R1A PSMA1 DMAP1 ARL2 NXT1 PPP1R8 EXOSC9 RPS9 NRF1 PSTK MEPCE CARS1 KIF14 MRTO4 MAGOH RBMX2 HIGD2A COPS2
SNW1 H2BC4 EEFSEC BYSL NUDT21 YBX1 RPL34 NUF2 BRPF1 ECD RBM17 DHX16 TRAPPC3 EIF3I HAUS7 PRPF4 CENPE RPL4 UBA52 RPL14 GTF2A1 WDR82 BRF2 POLR2G SAE1
DYNC1I2 EXOSC3 TBCA HAUS5 POLR3A RINT1 PPA1 POLR2M AHCTF1 CDK9 PDCD7 GNL3 ICE1 SNRPD2 PRP4K UTP4 POP4 ATP5MF RCL1 EXOC3 TXNL4A RAC1 PUF60 PPIL4 NUP43
NAT10 CDC37 SDAD1 NCAPG DIMT1 MED31 IARS1 FCF1 POLR3C COPS5 BMS1 PSMB4 PPIL1 HNRNPU DNAAF10 MTBP NOC2L CHAF1B PWP1 POLD2 SMARCB1 NUP155 USP7 DHX15 RRM2
TUBGCP3 BCL2 PPM1D POTEM TRAPPC1 RAE1 RSL1D1 CDC5L NMD3 CCT8 TRMT112 NELFCD WSB2 SRP19 CDT1 ACTR2 SYS1 ARGLU1 COX17 RSL24D1 CRNKL1 EIF4B SAP18 PELP1 TONSL
ELP4 RRP1 SUPT16H SIN3A CENPA RRP9 LCE1F BUB3 GTF2H1 TINF2 VPS25 EIF4A3 RIOK1 NOP10 IMP4 PPP4C TUT1 PHAX MCM3AP H3C13 CCT7 CCNH NLE1 GPN1 EIF4G1
MED28 ALG11 CCNA2 RAD1 IL9R GTF2H2C KMT2D METTL16 WDR74 URI1 UBB WDR70 PSMD6 RPP21 SNAPC1 U2AF1 NRDE2 YRDC FNTA TAF10 THOC3 NVL SON THAP5 EIF2S3
MAX UTP20 IFITM3 COPA RBBP6 CWC22 TAF1C SNAPC2 RPL22 PRPF19 HAUS3 UTP23 HCFC1 MIA2 NAA38 XRCC5 SNAPC4 MCRS1 SPDL1 SDE2 SEM1 CENPN CMPK1 NKAP CLP1
NUP133 RPS25 YY1 LSM7 RPS6KB1 SMC3 GUK1 RPL37 FAU SPANXA2 WDR18 GTF2E1 KRTAP5-10 EIF5 HNRNPK SYMPK SPC25 SCFD1 ANAPC4 MCM4 PRC1 NUP85 RTF2 MCM6 RFC3
MAD2L2 NOP56 XCL1 UBA1 VIRMA GOLGA6A HAPSTR1 PCBP2 THAP1 NDUFC2-KCTD14 KPNB1 WDR25 ATF4 AFG2A H2BC9 GTF2H2 XRCC3 NSL1 WDR75 RPS24 SMARCA5 INTS12 GARS1 EFL1 SKA1
VCF2 SNRNP27 SACM1L PDCD11 WTAP SMC4 XRCC2 GMPPB MED30 ACTL6A NOL6 HAUS6 SINHCAF RPL12 H2AC16 PGD MUC20 H2BC6 TMA16 SKIC8 CDIN1 NPAT FARSB UROD C6orf89
USPL1 PTBP1 PRAMEF6 PLGLB2 MT1H BTAF1 EBPL BAK1 HSP90B1 POLR2H TPRKB PPIE H2AC15 NONO PSMD3 WDR36 PPP1R10 CPSF1 SATB1 TIMELESS POLR2E NOL7 GMPS DHFR NAA10
NELFB U2AF2 CDK7 PCGF1 SF3A3 DCTN6 SNRNP70 RWDD4 NOL10 HYPK OLA1 VPS28 DDX10 SEPHS2 WDR3 DDX59 PARP15 LIN52 CEP55 MBD3 MATR3 NFS1 POP7 PISD EIF2S1
AP1S2 FAAP24 DDOST NUP153 ATP5MG RPS2 RBM19 NUBP2 PAIP1 RACK1 FAM50A H2AC17 DDX18 MED7 PABPC1 RPL7A OPA1 TP53RK THOC7 ENAH DHPS EFTUD2 DYNC1H1 TUBGCP5 HEATR3
ALYREF MED18 H3-3B DCUN1D1 EIF3C INTS14 ZNF492 GRWD1 UFD1 DNAJC17 NGDN RNGTT RNF113A ILF3 RPLP0 NUDC MCM3 CUL3 PNO1 AATF ATP5F1A ZNG1A TUBA1B OIP5 FARSA
NHP2 COPS8 ASH2L CAPZB NSF VMP1 SMC2 PFDN2 SRFBP1 SLC25A3 UTP6 CNTNAP3B PNN PAICS EIF2B5 TAF1B POLR1A TOMM40 HUWE1 SOD2 PMF1 ORC1 TRAPPC5 PIGC RAD51C
ERCC2 BCCIP RNMT KIF4A EIF1AD NOL8 RPL28 INTS2 ARCN1 DUXA KNL1 TRAPPC11 LTO1 TSLIG1 TBCD SETD1A RBM8A CTCF POLA2 GEMIN4 ZNF407 WDR12 MAGOHB KRTAP5-6 YAE1
RPP14 DDB1 DDX42 DDX24 PSMA4 CHCHD3 MED12 TMEM258 FAM32A CCNYL1 LCE2B PSMD14 IGF1R MRPS21 CHMP3 SRSF6 CDC6 TUBB CRKL INTS8 NAPA NUP50 KLC2 CCT2 TAF6
BUD13 PRR23D1 COPS4 INTS7 ZPR1 DCTN2 RGPD2 NUDCD3 UBA2 IMPDH2 POLR3E MIS18A ZNHIT2 MTOR TRNT1 ZBTB11 RAD51D GRPEL1 ZNHIT6 COX20 CCT5 POLD3 SRRM1 NACA HBS1L
SMG7 GPHRB AKIRIN2 PRAC1 LUC7L3 MTRF1 PSMB2 DENR ELOF1 SOD1 CEBPZ EIF4A1 FBXW11 BCL2L1 PSMB7 SPC24 SRPRA INTS15 NOM1 SMARCA4 RPF1 WDR5 WBP1 DDX27 DGCR8
COPZ1 LETM1 NCF1 RFT1 KCNJ9 HAND2 BANF1 MZT1 RPL35 THOC5 NOP14 HAUS2 TOPBP1 SNX13 AP2S1 BLM POMP SNRPB ZMAT2 MAD2L1BP EIF3K INTS10 CACTIN NDC80 LRPPRC
TMEM183A NFE2L3 ERCC6L HMGA1 CDCA8 DDX23 NOPCHAP1 PTPN11 SRCAP EIF3J MASTL ELP6 DSCR4 PPAN-P2RY11 H2AB1 POLR3F CCDC174 RPL35A ESS2 PMPCA GPN3 SMNDC1 TPT1 KRTAP5-11 RNPC3
MPHOSPH10 DPH3 EXOSC8 SNRPC PPIA EXOC5 MRPL34 TNPO1 EXOSC4 NDUFB9 LCE5A YEATS4 PSMG4 DDX49 TRIM49 IPO4 VCX ANKLE2 DCTN5 MRPL41 H3-4 ARMC7 LIMS3 LAGE3 TRA2B
SUMO1 BUB1 SDHAF1 INO80 ATP6V1E1 TVP23C-CDRT4 AFF4 NUTM2F UBE2F GLRX5 AMY1B TIMM10 DNAJC8 BTF3L4 RBM14 AHCY NOB1 POM121C SSX2 GFPT1 MCTS1 GINS3 RNF103-CHMP3 MTREX NUP98
CTNNBL1 LLPH ATP5F1D CHMP2A SPATA31A3 HYDIN MED27 ADSL ABCF1 SF3B4 NAA15 HAUS8 MED26 PSMB1 RPP40 DROSHA FXN MCM10 DDX55 UBQLN4 YKT6 NUP205 HUS1 NAA20 SSB
RPAP2 NUP35 VCX2 CFAP298 GNL3L CCT3 FAM185A POLE NXF1 GBF1 CDK4 RACGAP1 EIF1 FIP1L1 UBE3D MIS18BP1 UBE2Q1 HSPD1 LDHA PSMD12 BARD1 PAM16 CA5A U2SURP RABGGTA
ACTR6 C12orf75 MT1B PRPF40A DDX11 SFSWAP TAF2 SART1 EBNA1BP2 SGO1 DNTTIP2 REV3L UTP11 PPP1CA TTF2 POTEJ NIPBL SUZ12 CKS2 RPS10 GOLT1B BUD31 ABRAXAS1 ABT1 E4F1
SDHB SRRT POLE2 BMPR1A SSRP1 GEMIN5 FDPS EGR2 LCE2A LCMT1 DEXI RHOA MRGBP RBM42 ELAC2 PRCC PPP4R2 PTMS ARPC1A TAF12 DBF4 PTK2 POTEG AGAP6 FKBP1A
KRTAP4-8 CDC42 FNTB XPOT PIP5K1A MED17 SLC25A5 UQCRQ POLR1B SRSF11 RNPS1 FSAF1 PHF12 LSG1 MBD3L3 ATL2 PARL EIF2S2 UBE2N H2AC6 FTSJ3 ISG20L2 COX6A1 KIF22 TPR
H2AC4 H2BC21 MED10 TEDC1 TAF13 POU5F1B UBE2V1 CTAG1B SKA2 RPL38 ANAPC5 KDM5B DDX52 ATP6V0B DEFB106B CENPO DCTN3 NDUFB3 EMC4 NUP54 THAP11 ZNG1C TRIM61 RPAP3 MMS22L
DR1 NELFA PARK7 RMP64 ZNF320 FRG2B TIMCC SRPRB GTF2IRD2B NDUFS7 SASS6 DPY30 MYRF UBAP1 RRP15 F8A3 UTP18 CNOT1 GTF2F2 CENPL NAE1 RNF168 CLNS1A TIMM29 CNOT7
NOLC1 RMI1 CALCB GPKOW BUB1B HLA-A CXCL11 EIF3H BUD23 TSEN2 PPAT TRRAP ALG14 GTF3C5 TAF1 USE1 TXN MIS12 XAGE3 TRAPPC2 EIF4G2 PRR13 IER3IP1 EIF3G WDR55
HEXIM1 INTS1 SMS ATXN10 DEFA4 ATP6V1F SMC6 UGT2B28 GTF3A SCLY NUP160 ATP5PB STAG2 KAT6A KRTAP10-8 KRTAP9-6 NSMCE3 PDAP1 LIAS TOP1 SRP54 SNRNP35 SLC35B1 TBL3 GEMIN7
LACC1 MIX23 ZNF468 CIT HINFP DDX46 USP10 CHCHD4 ELP5 PMS1 ZC3H8 CHMP6 THOC1 CD3D NDUFAF1 NAF1 PPP2R3C TOMM22 RGP1 RHEB PSMD8 OGA NOL11 GNA13 COXFA4
TMED10 IDH3A CENPT RBM4 RNF8 RFC2 SVBP SPRR2G UBE2S TTI1 CD52 SMG5 ZNF98 TBL1XR1 PMF1-BGLAP NPLOC4 CTBP2 GAR1 IDI1 RAD21 MED21 SNAPC5 RRP12 FAM168A MRPL44
LSM6 DDX21 GGTLC2 POTED RPS29 SAP30BP RIC1 TIPIN MRPS14 ERVW-1 AP2M1 EAPP RPAIN EXOC2 PNPT1 ZNF730 URB1 TAF8 CENPU CDK5R2 SF3A2 EXOSC10 VPS53 SYF2 C4orf46
RPS18 ETF1 ZNF830 RPP30 CASTOR3P PDRG1 SHQ1 EXOC4 PGGT1B SMC5 PRB1 POU5F1 TMEM273 CRCT1 VPS54 RRP7A NOL12 NFYC DPAGT1 NDUFB1 TTC4 SBDS AMD1 TOR1AIP2 BTF3
LGALS9 PNISR CRCP PHF5A AVPR1A POLA1 PRDX3 TSR1 SDHAF3 PQBP1 SRP72 KEAP1 ALG13 NDUFB4 FN3K XRN1 SMARCC1 RASD2 LIG1 TGS1 TIMM13 GTF3C2 ZNF587 PDCD6IP NFYB
YWHAE TACC3 PTPN23 STIL FCGR1A KRTAP5-1 TIMM44 KRTAP21-2 ATP6AP1 NUP214 SPRTN LSM10 SLC3A2 ALG10B ANLN GTF2H3 SMAD4 PDPK1 ERC1 ELP1 TTC14 PREB FURIN

Screen: Cell-essential genes in SJNB-17
Genes with a Scaled Bayesian Factor (BF) greater than 0 were identified as fitness genes (hits) for this cell line in this CRISPR screen. The modified BAGEL analysis computed gene-level BFs by the sgRNAs by averaging them instead of summing them. A 5% FDR threshold was used.
Cells: SJNB-17 (Neuroblastoma Cell Line)
Setup: Timecourse, 14 Days
Phenotype: cell proliferation
